Gene list: Diamond-Blackfan anaemia DOID-1339 human GSE14335 sample 472
Species: Homo sapiens
Database: Enrichr library Disease Perturbations from GEO
Study: GSE14335
Set type: genes differentially expressed in disease samples or models against controls
Resource: http://www.ncbi.nlm.nih.gov/geo/

Up-regulated or higher (382):
TGM2, BRD2, BACE2, CTSK, RGS7, FMOD, SETP4, MAP3K5, SNAI1, FOSB, NFKBIE, THBD, TMEM176B, RRAD, IGF2R, MARK1, AMPD3, ACKR1, TNFAIP6, MFGE8, ELN, ARHGDIA, BTG2, ICAM1, SERPINB2,
CCL2, IL11, ADAMDEC1, IER3, ZCCHC2, ANKRD6, RND3, PELI1, ASTN1, TPCN1, PPARG, CPEB1, C3orf52, KCNJ18, COL4A4, DKK1, HERC5, NRIP3, CLIC2, CD9, NFKBIA, SNAP25, CELF2, NAMPT, JUNB,
NDN, CLCF1, CFHR1, CFH, IGFBP4, SLC22A4, ACKR4, PMAIP1, GLB1L, SMURF2, CD248, FGF2, IFIT3, CTSS, ABCB1, BDNF, CXCL10, PDK4, DOK5, SLC43A3, TFPI2, SLC24A3, CCL5, RIGI, RAB11B,
MX1, SSH1, OAS3, SCAMP4, MAFF, ENPP4, SEMA4D, ATP2B4, FMO2, C21orf91, GSAP, RPRD2, MCC, DIRAS3, CDON, TNIK, TAGLN2, OLFML2B, CXCL6, MMP14, CTSH, DPP4, LGR5, CCND2, TNFAIP3,
SOX11, SIK1, PPP1R10, WLS, PLAT, HMOX1, IL24, CCL8, PRRX1, PHACTR1, NFE2L3, HAS2, BIRC3, OLFML1, BMP2, LRIG1, CEMIP2, L1CAM, UGCG, HDAC9, MME, IRF1, KDM5C, KRT34, NOVA1,
LIF, MSC, ENO2, VPS37B, SLC12A7, MAPT, GNAI2, EDN1, XAB2, MCTP2, PTGES, RAI14, MSX2, FGF5, SLC16A6, MMP3, NAB1, TGFBR2, IGF2, EIF5, MAOB, TMEM132A, PHLDA1, IFIH1, BDKRB2,
MMP1, SLC39A8, RPP25, HBEGF, SLC15A3, ADGRB2, RASA2, STEAP4, CCL20, ACKR3, FOSL2, CLDN11, SELENOP, GEM, PIP5K1A, HLA-B, FOSL1, LHX2, SST, KCNS3, CNOT3, FBN2, NFIX, SAT1, RSAD2,
PSG4, HIC1, SCN1A, CPZ, GCA, ZC3H12A, BEX1, ANGPTL4, PLAAT4, HIVEP1, IRAK3, TGIF1, BCL7A, CXCL8, MITF, B4GALT5, PLTP, TMEM259, ABCB4, NCALD, QPCT, DLX2, SLC2A5, FUCA1, CXCL5,
CXCL2, CDC42BPB, SOD3, THBS4, HOXA11, ADORA2B, ROR2, LXN, PSG1, FMO4, EGFL6, RRAGD, IL6, TBC1D9, EGR1, PTGS2, CRISPLD2, PLAU, SLC19A2, OAS2, RELB, QPRT, ACP5, MAFB, MMD,
STK17B, DENND2D, STC2, BMP4, RBPJ, DUSP5, ENC1, DDX3Y, IFIT2, CSF1, KDM5D, TNFRSF1B, ANTXR1, EGR3, UXS1, IL32, LEP, CNIH3, TJP2, CYP26B1, METRN, TLN1, CA12, H2AC19, MAP7,
IGF2BP3, PFKFB3, GPM6B, CHST15, SSBP3, GPNMB, TMEM176A, ERF, IFI6, PNP, PPP1R15A, NYNRIN, RNF19B, BDKRB1, RBP1, KPNA4, SOD2, EIF1AY, IL13RA2, KLF10, ASPA, CAPN15, SPRY2, CRYBB2, ID1,
TANC2, CD74, PLPP2, TNFRSF10D, PDPN, G0S2, DUSP4, TCF21, CLSTN2, HES1, CCND1, NR4A3, AKAP12, FOXO3B, CPED1, PPIF, FABP5, DUSP10, CHD1, MAP1S, DUSP6, BCHE, SPRY4, RETREG1, EXT1,
TNFAIP2, MSL2, SAA2, C1QTNF1, GRINA, GCH1, CCL3, TIPARP, OAS1, NAB2, CREG1, CEBPA, UBE2H, KDELR1, CTSC, IFNGR1, PTGIR, ADAMTS3, SMAD7, ITIH5, CDK18, ECM1, TBX3, NPTX2, HMGA2,
RBPMS, CKS2, STYK1, RAB3B, CADM3, IGFBP5, PXN, PALM, IL12A, DCHS1, ABCA1, CHKB-CPT1B, STC1, NEDD4L, FAR2, PLA2G4A, MPPED2, KCNJ2, GPR68, OASL, CXCL1, PALMD, PTK7, CXCL3, HSD11B1,
PCSK5, GDF5, ZYX, USP36, GADD45A, INHBA, ETS2, KCNJ12, BMP2K, GASK1B, HSPB6, CYP7B1, CCN3, SERPINB7, SDC3, BRINP1, IL6ST, C3, RGS3, RPS4Y1, MMP12, NLGN4Y, USP9Y, VEGFA, ANGPTL2,
NES, SCG5, SHOX, BEX4, TNFRSF21, IL7R, HCK

Down-regulated or lower (218):
SLC38A1, USE1, IDH1, COL4A1, MEIS2, DKK2, MACF1, NSA2, OSR2, HOXC10, CLEC3B, TOM1L1, CROCCP2, TRHDE, INHBE, FHL1, IARS1, NAIP, VPS51, NIBAN1, CST6, MAB21L1, GARS1, NUPR1, HTR2B,
PDE1C, WFDC1, EIF4EBP1, CCN4, LIPT1, ZNF160, APOL1, ASPN, GPER1, RASGRP1, ZFPM2, JADE1, ARSB, ITGBL1, PLAC8, CCNB1IP1, CDH2, EPS8, ZBED8, KIAA1549L, AGA, FNBP1, PTGIS, SRGN, SULF1,
NOX4, SGK1, SEL1L3, ALDH2, HOXD4, MEST, CAPG, RPL23AP32, LARS1, COL4A5, INHBB, PDGFD, ATP10D, DPT, SLC1A5, NXN, POPDC3, OXTR, POSTN, SNHG32, RALGPS2, TPD52L1, GMCL1, CDKN2C, HOXC4,
SLC7A11, ADA2, SEMA3D, EYA2, WNT2, FAIM, LOC100289109, POLR1D, GLT8D2, BST1, ADIRF, SHTN1, CHN1, PGRMC2, TAGLN, KDELR3, EFEMP1, MSMO1, CTH, HOXC6, RAC2, PSAT1, FKBP11, ENOX1, RCAN2,
CLIC3, TNC, LRRC37A3, CRYBG1, COL15A1, PER3, TRIB3, SLC1A4, JCAD, CNN1, MOCOS, CPA3, ZNF652, ATM, PPL, MFAP5, CCDC28A, NLGN1, C2orf68, F2R, CLEC2B, CFD, ACYP2, CBS, ACTC1,
LINC00115, SHROOM2, STON1, HACD1, DLEU1, PRSS23, H4C3, SGCG, MTHFD2, ZNF721, PCK2, AKR1C3, MT1M, SLC7A5, OLFML2A, ABHD18, EVI2A, WARS1, GGH, B3GALT2, ADGRG6, MCUB, CES1, IL7, PYCR1,
GUSBP3, AMIGO2, ECM2, DAAM1, SPOCK1, LAMB1, PCMTD2, ZKSCAN7, CMAHP, DNAJC15, PXMP2, ECSIT, SCD, AGTR1, FOS, EIF2D, HOXA9, IFI27, CEBPD, ST6GALNAC5, KIF13A, CRIP1, NINJ2, PSPH, ATP1B1,
MCCC1, NQO2, RPS6KA2, DEPTOR, TES, C1QTNF3, MFAP4, CSTA, ZIC1, MAP2K6, CMKLR2, PTGDS, PHGDH, NOP53, ASNS, KCTD15, COMP, DDX10, LDB2, COX7A1, FGF13, FLG, GTF2H3, OLFML3, BGN,
SHMT2, ECI1, TST, HOXB7, POLR1HASP, MAP3K7CL, PNMA8A, XIST, CRLF1, AOPEP, ANXA3, EMX2, AVEN, SDC2, IL15, CDKN1B, CRIP2, TMEM204
